Gene list: Antalarmin
Species: Homo sapiens
Database: Enrichr library LINCS L1000 Chem Pert Consensus Sigs
Set type: genes differentially expressed after treatment with a drug or compound
Resource: https://maayanlab.cloud/sigcom-lincs/#/Download

Up-regulated or higher (245):
AACS, ABCA8, ACP5, ACSL1, ADAMTS1, AGTR1, AHNAK, ALOX15B, ANK2, ANXA1, ANXA5, AOC1, APLP2, APOL1, ARG2, ARHGAP6, ARID1A, ASRGL1, ATP1B3, ATP5F1B, BCAS1, BCL2L13, BEX4, BHLHE40, BIRC3,
BMPR1A, CADM1, CARMIL1, CCDC86, CCP110, CCR7, CD44, CD93, CDH1, CDH5, CEACAM5, CEP170, CHMP4A, CHP2, COBL, COLEC12, COMT, COPS7A, COTL1, CRH, CRYBG1, CSGALNACT1, CTSC, CXCL14, DAPK1,
DAXX, DCLK1, DEGS1, DGKA, DKK3, DUOX2, E2F2, ECI2, EFHD2, EGFL6, EIF1AY, EIF5A, ELF5, ELOVL2, EMP1, EPB41L3, EPCAM, ESRP1, FABP5, FAR2, FBXW12, FGFR2, FGL2, FKBP4, FKBP5,
GALNT11, GALNT3, GAREM1, GATM, GDF15, GLRX2, GNAQ, GPC3, GRB7, GSTT2, HMBOX1, HMGA1, HMOX1, HNRNPA2B1, HOXB2, HOXB7, HOXC10, HOXC6, HSPA12A, HSPA4, HSPB8, HTATIP2, IGF2BP3, IPO13, ITGA5,
ITGB7, ITIH5, ITM2A, JAM3, KCNJ16, KCTD12, KDM5D, KRT20, LGALS1, LGALS2, LGALS3, LONP2, LPXN, LRP4, MAF, MANSC1, MAOA, MATN2, MAZ, METTL5, MFNG, MGLL, MGP, MLLT11, MMP12,
MPZL2, MRPL42, MSMB, MT1F, MT1M, NAAA, NAP1L1, NAXD, NCAPD3, NCKAP1, NDE1, NEFH, NEFM, NETO2, NGRN, NMI, NPEPL1, NPIPB3, NPTX1, NR2F2, NRN1, NTRK2, NTS, NUDC, OAS1,
OAS3, P2RY14, PALMD, PAN2, PCCA, PCDH9, PGAP3, PIK3CA, PILRA, PIR, PLA1A, PPARG, PRKCB, PRSS8, PRUNE2, PTCH1, PTPRN2, QPCT, R3HDM2, RALB, RBM26, RBM34, RDH11, REG1A, RELN,
RET, RGS1, RGS5, RNASE1, RNASET2, RNF128, RPS4Y1, RPS6KA5, RRAS2, S100A10, S100A11, S100B, SASH1, SAT1, SEC62, SEMA6A, SERINC5, SERPINA1, SFRP1, SFTPA2, SHROOM2, SIDT2, SKP2, SLC16A4, SLC30A1,
SLC35G2, SMARCC2, SMS, SORBS3, SORD, SPARC, SPATS2L, SPINK1, SPON2, SPP1, SRSF7, SSBP1, STK10, STX4, TAOK1, TAOK3, TBC1D4, TBL1XR1, TFCP2, TFPI2, TGFBI, TGFBR3, TIMM17B, TJP2, TLK1,
TM9SF3, TMEM176A, TMEM176B, TMT1A, TNFAIP6, TNFSF10, TPPP3, TRIM9, TSPAN8, TSPYL5, TUBB2A, TYRO3, UCHL3, UFD1, WSB2, YWHAB, ZBTB16, ZBTB20, ZNF160, ZNF652

Down-regulated or lower (248):
OXA1L, PALLD, ZNF423, STAT3, DCAF10, TFAP2C, SCUBE2, TNNT1, CA2, DPM3, MYB, AGT, SORT1, OLFML2B, DLGAP5, ADORA2B, RTL8C, PRMT1, CLNS1A, CCDC81, CDKN1B, LRRC32, NXN, CSNK1E, CRISP3,
PBX1, MB, ERBB4, SNX7, FOXN3, SPON1, NAT1, TSC22D1, DPYD, NPC1, ACTA1, IFITM2, MMP9, CDA, POLR2I, S100A12, DNTT, FBXO11, LTA4H, GRWD1, AK1, ARG1, HES1, METRN, POLR2L,
EMX2, TCN1, PLK2, SLC24A3, CKM, TNS3, TIMP3, CEMIP, EFNA1, FOXG1, BLVRB, KRT19, KDELR1, CCDC85B, SPINT2, GAS1, MRPS12, POSTN, EIF1, IFRD2, POU2AF1, CCNE2, NRIP1, MPO, FST,
AKAP1, ANXA6, HDAC9, THBS2, DUSP2, VPREB1, SULF1, RUNX1, TSPAN13, PLEKHM1, PRG2, ENC1, ESR1, FPGS, TRIB3, MYO5C, RAP2C, FCHO1, GDPD5, FUT8, SLPI, PTK7, CAMP, PRR7, RAB31,
MUC5B, G6PD, CEBPB, LAPTM4B, CD9, COL8A1, SLC39A8, TUBA4A, TOX, ELN, PAX5, CTSG, SLCO1B3, LYPLA1, PDLIM7, HP, SLC2A5, MAP7, LEPR, TPD52L1, IFITM1, GALNT10, SLIT2, DEFA4, PRR16,
S100A9, ISG15, KRT14, BPI, AOPEP, BST2, MYBPC2, MICB, CA12, MNAT1, RASGRP1, TSPAN3, MFAP2, MRPS16, PRDX2, RRAGD, HLF, CD200, FAM3C, ATP2A3, GATA6, ID3, ADGRE1, FZD2, ODC1,
AKAP8L, CDH11, SPRY1, SSR4, DLD, THBS1, ACTN1, MN1, RHOB, CLEC11A, TPM4, IFITM3, ARPP21, NREP, PAPSS2, CHST15, FAP, PPP3CB, PRTN3, RCN2, AZU1, AK4, DACT1, SREBF1, LY6H,
BSG, TGFB3, CD52, IGFBP4, GPR88, MS4A3, SERPINE2, MYH10, DLST, TGFB2, DIPK1A, PDP1, KRT16, FLNA, U2AF1, MANF, IRS1, KLF9, CHI3L1, SHB, MLPH, EXT1, ALOX5AP, TPST2, EFHD1,
PXDN, S100A8, ZCCHC14, EREG, MOSPD1, CLEC2B, IRX5, CD40, IDH2, SCAND1, JMJD6, NSMF, NPR3, IGLL1, LOXL2, SMARCD2, CNN1, HAUS4, ZCCHC24, SCGB2A1, SDC1, AMIGO2, SCGB2A2, CDK9, KRT5,
ELANE, EXOSC4, CEACAM8, ALCAM, ACTG2, COL11A1, AAMDC, ALDH1B1, SFN, B3GNT2, MICAL2, PADI4, HAS2, TNC, ALDH3A2, CXCL12, COMP, KRT15, CST7, GAS6, LTF, RBM38, INHBA
